Interleukin-21_mouse_CD8+ T cells_GDS1030_ligand:231
Mus musculus, Enrichr library Ligand Perturbations from GEO

Study: GDS1030
Set type: genes differentially expressed after treatment with a ligand
Resource: http://www.ncbi.nlm.nih.gov/geo/

Up-regulated or higher (270):
Rab5if 1200015M12Rik Aopep Resf1 3930401B19Rik Aars1 Ablim1 Actg1 Adamtsl4 Ago2 Aip Akt2 Ap1m1 Apobec3 Arap2 Arid5a Arl4c AU020206 AW112010 B2m Bach2 Batf Bcl3 Birc3 Btf3
Btg1 Capza1 Casp8 Cct6a Cd47 Cd53 Cdkn2d Cfl1 Chmp4b Cish Cks2 Clic1 Clptm1l Cmas Cndp2 Cnot6 Cox6c Cox8a Cpne3 Cr1l Crlf2 Csnk2b Ctla2a Ctsa Ctsc
Ctsw Cxcr6 Cyb5a Cycs Cyfip2 Cytip Dgat1 Dgka E430024C06RIK Ecm1 Eef1a1 Eeig1 Eif4a1 Eif5a Elovl6 Erap1 Esd F2rl1 Fau Flot1 Flot2 Fth1 Gadd45g Gapdh Gbp2
Gbp3 Gbp7 Gimap4 Gltp Gm16374 GM19558 Gm3579 Gm4076 Gm6402 Gm9790 Golga7 Gpx4 Grk6 Gucd1 Gzma H2-T23 H3f3a H3f3b Hectd1 Hivep2 Hopx Hsp90aa1 Hspa5 Hspa8 Iars1
Icam1 Ier2 Ier3 Ifi47 Ifngr1 Igfbp4 Igtp Il12rb2 Il17ra Il1b Il21r Il6st Irf1 Irf8 Jak3 Jun Junb Jund Kif1b Klf13 Klf2 Klhdc2 Kri1 Lamp2 Larp1
Lcp1 Ldha Lilrb4a LOC100503721 Lrp10 Lsm4 Ly6a Map3k5 Map4k4 Mcl1 Mcm4 Mfsd6 Midn Ms4a6b Myc Myd88 Myl12a Myl12b Mylip Nabp1 Ndrg3 Ndufa1 Ndufa3 Nedd8 Nfe2l2
Nfkbiz Nkg7 Nme2 Nop10 Notch1 Nsfl1c Nup153 Nup210 Osbpl9 Parp14 Pcbp1 Phlpp1 Picalm Pim1 Pim2 Plac8 Plcg2 Plekho1 Pole2 Pou2af1 Ppa1 Ppia Prdx1 Prkcq Prps1
Psenen Psma2 Psma3 Psma4 Psmb10 Psme1 Ptges3 Ptma Ptpn1 Ptprc Rab18 Rab4b Rack1 Rapgef6 Rbm3 Ripor2 Rnf19a Rpl10 Rpl10a Rpl11 Rpl15 Rpl22l1 Rpl24 Rpl27a Rpl28
Rpl3 Rpl31-ps12 Rpl39 Rpl4 Rpl7a Rps14 Rps23 Rps26 Rps28 Rps3a1 Rras2 Runx3 S100a11 Samhd1 Samsn1 Satb1 Sell Selplg Sema4a Sema4d Serpinb1a Sesn3 Sgk1 Sh3bp1 Skap2
Skp1 Slc25a5 Slc30a4 Slc38a2 Slc41a1 Smap2 Socs1 Socs3 Srgn Srsf5 Srsf6 St3gal4 Stat3 Stk17b Sub1 Sun2 Tapbp Tbc1d15 Tcf7 Tcl1b3 Tgtp1 Tha1 Tiparp Tmem71 Tnfsf8
Tpt1 Tcra Trav9d-3 Trib2 Trim30a Ttc39b Txk U2af2 Ubr5 Uimc1 Uqcrfs1 Vim Vmp1 Vps28 Vps54 Wars1 Chchd2l2 Zbp1 Zfp281 Zfp36

Down-regulated or lower (330):
Stk26, 2700079J08Rik, Acp5, Actn1, Actr3, Adamts10, Adcy7, Add1, Adgre5, Adk, Ankrd44, Anxa5, Appl2, Arhgap9, Arhgdib, Arhgef1, Arhgef18, Arpc2, Arpc5, Arrb2, Atp11b, Atp1b1, Atp1b3, Atp6v1d, AW549877,
B4galnt1, B4galt1, Bcl11b, Bcl2a1d, Bcl9l, Bex3, Bptf, Bri3, Btg2, Grcc10, Calr, Capg, Cat, Cbx4, Ccm2, Ccnl1, Cd2, Cd27, Cd28, Cd3d, Cd3e, Cd3g, Cd48, Cd5, Cd52,
Cd6, Cd74, Cd79a, Cd79b, Cd8a, Cd8b1, Cd96, Cdc25b, Cdc42se2, Celf2, Cerk, Cited2, Clint1, Cnn2, Cnp, Coro1b, Cotl1, Cox7a2l, Crbn, Crip1, Crlf3, Cst3, Ctsd, Cxcr4, Cyba,
Cyrib, Dap, Degs1, Dgkz, Dip2b, Dnajc15, Dnajc7, Dock2, Dpp4, Dusp2, Eef2, Ehd3, Eif3f, Elovl5, Emb, Emp3, Eno1b, Eomes, Ephx1, Epsti1, Evl, Faah, Fam107b, Fam117a, Fam117b,
Fam3c, Flna, Foxp1, Fryl, Fxyd5, Fyb1, Gdi2, Glipr1, Gm10335, GM19974, Gm2710, Gm2a, Gm5526, Gnas, Gnb2, Golm1, Gpr108, Gpsm3, Grk2, Gtf2i, H2-Aa, H2-Ab1, H2-Eb1, H2-K1, H2-Q6,
H2ac23, Hmgb1, Hmgn1, Hp1bp3, Hpcal1, Hsd17b11, Hsp90ab1, Ifi203, Ifit1, Ifit3, Ighm, Igkj1, Igkv8-30, Ikbke, Il16, Il7r, Ilk, Iqgap1, Itga6, Itgae, Itgb7, Itm2a, Jak1, Jpt1, Kcnn4,
Kdelr1, Kdm2b, Klf3, Klf6, Klrd1, Kmt2a, Kmt2e, Laptm5, Lat, Lbr, Lck, Lef1, Lgals1, Lgals3, Lgals9, Limd2, LOC100504949, LOC381765, LOC630855, LOC665506, Lpcat1, Lpxn, Lsm7, Lsp1, Ltb,
Ly6c1, Malat1, Map4k2, Mast3, Mbnl1, Mef2d, Mgst2, Mir142, Mknk2, Mndal, Mpeg1, Mrtfa, Ms4a1, Myb, Mycbp2, Myh9, Myl6, Myo1f, Nap1l4, Ndfip1, Nek7, Nfatc3, Nfkb1, Nlk, Npc2,
Npepl1, Nsg2, Nt5c, Nudt3, Otulinl, Pabpn1, Pacs2, Padi2, Paip2, Patj, Pbxip1, Pde2a, Pde4b, Pde7a, Pip4k2a, Plekha2, Plekhb2, Pnpla7, Pnrc1, Ppp1ca, Prkacb, Prkcb, Prss12, Psap, Ptp4a2,
Ptpn18, Ptpn22, Ptprcap, Ifi209, Rab8b, Rabac1, Rac2, Ramp3, Ranbp10, Rasa3, Rasgrp2, Rassf5, Rbm38, Rcsd1, Relb, Rere, Rflnb, Rgcc, Rgs10, Rgs14, Rgs2, Rhob, Rhoh, Rilpl2, Rmnd5a,
Rnf145, Rnf167, Rp9, Rpa1, Rpl14, Rpl14-ps1, Rpl17-ps10, Rpl31-ps17, Rpl34, Rpl35, Rpl36a, Rpl37a, Rplp1, Rplp2, Rps15a, Rps16-ps2, Rps19, Rps27rt, Rps8, Rpsa, S100a10, S100a13, Saraf, Sash3, Sec31a,
Selenop, Selenot, Selenow, Septin9, Serinc3, Sesn1, Sh2d2a, Sh2d3c, Sh3bgrl3, Sh3kbp1, Shisa5, Sidt1, Slc12a7, Slc20a1, Slc28a2, Slc38a1, Slfn8, Smad4, Smad7, Smc4, Smim14, Smpdl3a, Srpk1, Stat4, Stk10,
Stk38, Stmn1, Tbxa2r, Tcrb-J, Tdrp, Tecpr1, Tecr, Tent5c, Tgif1, Thy1, Tmsb10, Tmsb4x, Tnfaip3, Tnip1, Tob1, Tpm4, Tprg1l, Trim25, Ttc28, Ttc3, Tuba1b, Tubb5, Uba52, Ugcg, Utp4,
Wasf2, Ypel3, Zfand6, Zfp36l2, Zyx
